Organism: Homo sapiens
Source: Harmonizome dataset Tahoe Therapeutics Tahoe 100M Perturbation Atlas
Set type: drug perturbation
Association: gene-drug perturbation associations by differential expression of gene following drug perturbation
Measurement: gene expression by RNA-seq

Increased expression (100):
HSP90AB1 MYH9 PABPC1 OGA PGK1 ARRDC3 FN1 SFTPA2 SOD2 P4HA1 USP9X SDC4 LDHA EEF2 NPM1 SPAG9 TRIO ANLN DCBLD2 GBE1 SPTBN1 FNIP1 CANX SCD NDRG1
HSP90B1 EEF1A1 JMJD1C NAV2 NAMPT STC1 MKI67 CENPF PLOD2 TOP2A HNRNPA1 TMSB4X ACTG1 DSCAM LAMP2 APLP2 ARL6IP1 TENT5A AHNAK DYNC1H1 ITGB1 RB1CC1 UGCG PCBP2 PJA2
PPARD KDM3A APP PIK3C2A HUWE1 MXI1 CKAP5 CDK19 DIAPH3 GOLGA4 ZNF292 YTHDC1 MBNL2 CSDE1 MYOF SERINC3 KDM2A UBA6 KPNB1 ATP13A3 CTNNB1 EIF1 RBM39 AFDN PHF3
ENO1 SMC4 HDLBP ITCH BASP1 INSIG1 CACUL1 COL6A3 FLNB TPX2 EIF4B UBR2 ELL2 NPEPPS WDFY1 CLTC ARFGEF3 FHIP1A ADM COPA MINDY2 MIS18BP1 THOC2 PTMA HELZ

Decreased expression (100):
FRMD4A, TMSB10, IER3, IQCJ-SCHIP1, GLIS3, MARCKS, MT2A, GRIN2A, HLA-B, RPLP2, RPS6, RPL37A, RPS19, IFITM3, CDH13, TPM1, FTL, RPLP1, NAV1, IFIT2, HMGA2, RPL35A, RPS12, RIGI, FTH1,
RBMS3, TMEM132D, RPL9, RPS23, RPL35, PAPPA, EGR1, RPL36, RPS24, MAGI2, VIM, DIAPH2, RPS3, RPS14, RPS21, RPL19, IFIT3, RPL23, MAML2, HMGA1, ZMYND8, SP100, SOX5, RPS25, RPL28,
GPC6, ISG15, S100A9, IGFBP3, RPL12, ADAM12, TNS3, RPS29, NALF1, UBE2E2, PMP22, RPS8, PLSCR1, PRKG1, RPL36A, SLC38A1, HLA-A, RNF213, IFI6, FBXL7, TAPBP, RPS10, RPL17-C18orf32, IFIH1, EGFR,
IFITM1, RPL30, EXT1, ZNFX1, PFN1, RPS13, RPS27, RPS20, PTPRK, AGAP1, IFI16, HSP90AA1, RPL26, EPAS1, SRGN, C3, BICC1, RBFOX1, SAMD3, WFDC10B, XAF1, RPL34, COL6A2, EXOC4, RPL37

Gene list: Fedratinib (hydrochloride hydrate)_SNU-423
Fedratinib (hydrochloride hydrate) perturbation in SNU-423 cell line (Tahoe Therapeutics)
